GSE199034 1 V 0 PIRFENIDONE MOUSE
Mus musculus, Enrichr library RummaGEO DrugPerturbations 2025

Study: GSE199034
Set type: genes differentially expressed after treatment with a drug or compound
Resource: https://rummageo.com/

Up-regulated or higher (417):
Cyp46a1, S100b, Klhdc2, Smad3, S100pbp, Mpzl1, Gata4, Rpl35a, Bace1, Ror1, Cps1, Rpl23, Tspan4, Kcnd1, Mrpl23, Elapor2, Eci2, Hdac3, Mtap, Add2, Zbtb47, Ahdc1, Selenon, B3galt1, Tnc,
Rps14, Rpl34, Dvl2, Slc6a11, Rpl3, Ddb1, Col3a1, Stk39, Cln6, Zfta, Clcn2, Unc5a, Lum, Rps6, Vdr, Syn2, Zfp316, Ptrh2, Tmem98, Wfdc12, Meox2, Gpr135, Mtch1, Rps9, Grb10,
Ophn1, Smo, Ccn4, Tef, Sv2a, Anapc7, Efr3b, Trim9, Ergic1, Fgd1, Ubtd2, Tmem9, Gpc1, Rps17, Mrc2, Synj2, Rpl9, Anks1b, Ano10, Rnf2, Tnfsf18, Adcy7, Rps5, Eif3f, Shc4,
Zfp618, Pappa, Lca5l, Smad5, Rasd2, Dbn1, Tceal8, Acvr1, Rpl21, Pik3r2, Slc9a2, Dio3, Tkfc, Rpl7, Ltbp3, Nrep, Ccdc34, Rpl36, Lin7a, Pcdhgc4, Rpl38, Mrps16, Dcakd, Tnfrsf21, Rpl24,
Atp8b1, Itgb8, Lhx3, Gata6, Fzd1, Ntm, Cbx6, Rpl30, Sdk2, Dbp, Egr1, Rdh10, Slc41a1, Calca, Acvr1c, Aldh4a1, Fn1, Plek2, Fam180a, Kcnb2, Slc75a1, Col5a2, Hsd17b10, Id4, Sparcl1,
Kirrel3, Amn, Ccnh, Emilin3, Scai, Rps21, Serinc2, Rab34, Gpbar1, Lrif1, Trabd2b, Sparc, Gprasp3, Plekha6, Adamts12, Efs, Etv4, P4ha3, Wee1, Trappc12, Pmepa1, Mmp10, Cd276, Nsa2, Ten1,
Col16a1, Kdelr1, Rev1, Rapsn, Ccdc80, Mdfic, Igfbp7, Ptgr3, Man1a2, Bnc2, Insyn1, Rxfp3, Paox, Mapk8ip1, Wls, Syt6, Gpr39, Fkbp10, Irak1bp1, Per3, Plppr3, Gpt2, Sesn3, Prdx2, Pde1a,
Hpca, Chsy3, Bckdk, Sox12, Per2, ZNF395, Cd34, Pdap1, Anapc4, Col1a2, Ebf2, Pycr1, Fbxo3, Prnp, Col1a1, P3h1, Rhobtb3, Bbs12, Serpine2, Kcng1, Mdk, Maco1, Doc2b, Ngef, Plekha4,
Angptl7, Greb1l, B3galt2, Rpl23a, Hddc3, Adamts3, Samd14, Nme4, Kdelr3, Slc35b2, Brinp1, Cygb, Igsf3, Dusp29, Eif3i, Egr3, Bicc1, Rap1gap, Il19, Acot12, Dnm1, Ptger3, Zmat3, Itga9, Cntnap1,
Ca11, Itm2a, Ak4, Ankrd28, H1f0, Fkbp11, Nhs, DEFB136, Dgki, Eda2r, Rab40b, Ncs1, Cul7, Pxylp1, Dnal4, Sox9, Gpr153, Igbp1, Slc19a1, Lrig1, SERF1B, Rbbp4, Pcdh11x, Aldh1a2, Sertad4,
Ocrl, Tspan5, Disp1, Rps18, Mdfi, Ctnnal1, Unc13c, L3hypdh, Sardh, Dclre1a, Vcan, Ttc3, Smtnl2, Snw1, Gli3, Rps23, Syndig1, Lrrc55, Rps19, Rps25, Nr1d2, Akt2, Tmem200b, Ggt7, Tdp2,
Pars2, Msi1, Efemp2, C1qtnf6, KIAA1549L, Slc20a2, Kcns3, Alad, Grhpr, Gngt1, Apba2, Eml3, Trip6, Yipf3, Smarcd3, Cibar1, Tsn, Cdk7, Mgst1, Mrps11, Pmm1, Prss36, Dlg3, Ckap4, Htr4,
Tshz3, Spred1, Mgp, Tgfb3, Klc3, Zfpm2, Camk2d, Twist1, Nab2, ADH1C, Sec22a, Gcnt4, Crispld1, Ilf3, Rps11, Ntn3, Vwa1, Gdf10, Ppib, Hhat, Rhbdf1, Tnrc18, Mmp14, Pdzrn4, Imp3,
Hectd2, Cxxc5, Hlf, Klhl22, Rps10, Ptk7, Maged1, Lsamp, Elfn2, Spp1, Zfp467, Ybx3, Kdm5b, Slc2a5, Eif3h, Negr1, Col11a1, Kcnj4, Abi2, Eef2, Carm1, Cep89, Shc1, Enc1, Rnf182,
Hoxb2, Rpl26, Rhod, Arhgef10l, Has2, Trpt1, Syt12, Shf, Rpl18a, Rpl31, Rnft1, Rbm3, Ephb6, Igf1, Sfxn1, Nrtn, Wnt5a, Adamts7, Lhfpl1, Mthfd1l, Rps4x, Plp1, Smarca1, Tmem132d, Plekhh3,
Gbx2, Fam171a2, Nkain1, Rps27a, Ptn, Stk26, Mark1, Rps16, Prdm5, Col15a1, Ccbe1, Zfp503, Hyal4, Adgrb2, Ube2v1, Drd1, Tmem60, Fhl2, Rpl13a, Lzts2, Fam110c, Oprl1, Gli1, Spred3, Pcdh8,
Megf11, Cdc16, Slc35f2, Fam162a, Ephb2, Col9a2, Gprc5c, Itsn1, Stra6, Eef1a1, Galk1, C1qtnf12, Bckdha, Sp7, Bmp1, Eif2a, Matn2

Down-regulated or lower (408):
Itgb7 Dennd3 Nova2 Fank1 Ccdc40 Cldn5 Muc4 Mcam Stmnd1 Hsp90aa1 Mmp21 Pkn1 Pax5 Pxdc1 Tmem252 Tspoap1 Ak7 Gimap1 Mfsd2a Tafa1 Odf2 Dnah8 Smpdl3a Btbd10 Rnf213
Ubxn11 Scgb3a2 Dusp16 Dpt Gna13 Fam124b Coch Slc22a2 Enkur Dydc2 Pdgfa Anxa3 Cfap45 Sema3g Ahnak Stx11 Fam81b Acsm1 Hepacam2 Bicd2 Chst15 Rnd1 Hspa4l Rapgef3 Lipg
Diras2 Ift54 Wsb1 Sidt1 Prmt2 Parm1 Ccm2l Mycbpap Tent5c Il6st Ccdc180 Tekt1 Tekt2 P2rx1 Arhgap26 Themis Lrrc8b Uhmk1 Rassf1 Amph Pfkp Kash5 Ipmk Apoa2 Ppfia1
Zfp319 Ackr5 Pxn Bmal1 Mafk Slc38a11 Tktl1 Poc1a Cfap251 Nphp4 Adgre5 Nbeal2 Fam167a Lrrc23 Bltp1 Ttc34 Rnf183 Arid3b Acvrl1 Rps27a Cd101 Armcx4 Zfp366 Tecpr1 Helz2
Upp1 Cebpg Cbfa2t3 Agbl2 Dhcr24 Il12rb2 Shank3 Dnaaf11 Kif27 Ect2l Mrs2 Arhgap27 Rb1 Fmnl2 Foxj1 Stxbp6 Klhl5 Tat Ikzf4 Tnfsf13b Fam110a Tox2 Dhh Ak9 Tmcc2
Arrdc4 Swap70 Dusp3 Magt1 Stox1 Ttll3 Arhgef1 Ptpre Drc1 Ttc7b Gadd45b Tsnaxip1 Hecw2 Trim8 Cfap144 Gas2l2 Siah2 Elf1 Eno4 Ccdc39 Slc22a14 Notch4 Arl15 Rasip1 Ankrd44
Aatk Sele Acot7 Odad2 Ttc16 Dynlrb2 Ccdc170 Bmp6 Hivep1 Smad6 Osbpl8 Tmem140 Card10 Notch2 Pag1 Parvb C1galt1c1 Gnb1 Atp2b1 Gngt2 Insig1 Bpifa2 Cdr2 Etnk1 Slc27a3
Alas2 Pierce1 Sec23b Cep126 Fhad1 Intu Sipa1 Dnaaf1 Ripply3 Prkch Npas2 Tiam2 Dnai3 Frmpd2 Spef2 Med27 Cdc42bpb Itsn2 Nrarp Dnah12 Rfx4 Egfl7 Pim3 Dnah10 Tagln2
Znfx1 Lrrc8d Cfap95 Arrb1 Jdp2 Mon1b Dnah2 Arhgef3 Adgrg3 Cmpk2 Rprml Ccdc146 Myh9 Ttc21a Prkcg Sytl3 Gimap8 Cfap54 Gpd2 Cfap157 Sh3bp5 Dnah5 Hmcn1 Pde11a Nfe2
Cd93 Zdhhc18 Mak Rbm28 Enpp4 Fsd1l Slc3a2 Retreg1 Tbkbp1 Rps6ka2 Dnah1 Dynlt4 Tnfrsf14 Isg20 Cemip2 Tbx3 Spag6 Gcnt2 B3gnt6 Pdpn Wdr47 Cfap53 Dock8 Spata18 Dnai4
Nudc Atf6b Dll1 Pik3cb Percc1 Vwf Odad3 Cimap3 Uggt1 Parp14 Ist1 Gucy2f Spag8 Tax1bp1 Rin3 Cfap43 Smim5 Slc25a37 Capsl Lyve1 Cfap44 Pde3a Tppp3 Ttc12 Calm1
Cimip5 Dbndd2 Itk Tmem100 Eng Grip1 Sh3tc1 Igfbp2 Dnali1 Bcar3 Antxr2 Fam43a Adamtsl4 Ccnd1 Clec4g Gclm Disp2 Slc29a4 Trat1 Cfap100 Dach1 Dnah3 Rara Gabrp Morn3
Prom1 Abca7 Ccdc78 Plxna1 Cldn23 Mfng Ptgdr Alas1 Ppil6 Rasgrp3 Atp2a3 Cfap91 Mapk15 Mob3c St3gal1 Vwa3a Dnai1 Frmpd1 Clxn Cfap57 Prss12 Znrf1 Dnah9 Hp Mospd2
Cfap69 Clba1 Itga6 Notch1 Tln1 Katnal1 Plekhm3 Prkx Mapk14 Pcdh1 Ldlrad1 Taf1 Amotl2 Prkd2 Cfap263 Cflar Trim16 Itga2 Cimip2b Nin Arap3 Ankrd33b Prdm8 Crem Gas2l1
Lrrc10b Spock2 Tle4 Ap3b2 Dnai2 Kit Mlxip Kctd21 Tnfsf10 Rap1a Taf7 Epas1 Nxph3 Msn S1pr4 Marchf4 Ccrl2 Rgs9 Abi3 Acer2 Map3k11 Npr3 Anks1 Lrrc71 Caskin2
Ackr3 Prss23 Entpd1 Abcc4 Clic4 Itgb3 Dnah6 Svop Septin11 Tcp11 Kazn Gdf2 Samhd1 Slc6a2 Cib3 Ccdc17 Erich3 Mtmr12 Ca4 Tmbim1 Itga4 Klf3 Cant1 Eva1c Arhgef7
Plvap Ccdc30 Cdc42se2 Ccdc190 Slc23a2 Mapk3 Sod3 Rgs22
